Organism: Homo sapiens
Source: KEA3, kinase perturbations GEO library
Content: genes that change after a single kinase is perturbed (GEO study)

Genes (281):
TMSB4X, PSAP, ERBIN, SMC1A, RTN3, ERLIN1, PUM2, LMBRD1, UBB, NBPF11, BRD3, DNAJC2, LIMS1, LGALS1, LYST, XRCC5, CEBPA, RPL34P27, SUMO2, MT1E, UBA52, HINT1, SUMO2P3, EDEM1, UGP2,
CFD, PPIE, CHMP5, CAP1, NCAPD3, ST13, PTPRO, PLEKHB2, INSIG1, SNRPE, TRIP12, ANXA4, PTENP1, THOC2, SATB1, TAX1BP1, PIKFYVE, NBPF15, RLF, NCKAP1L, SRGN, RBPJ, GPBP1L1, RPA1, MYL6,
HMGN3, PPIH, ACTG1, IRF9, MTDH, IRAK1BP1, ALCAM, SUZ12, YME1L1, LOC728980, SEL1L3, YWHAZ, CAT, FNTA, PLEK, SRP14, HSP90AA1, RPS17, MAP1LC3B, HNRNPK, POLR2B, RPL9, MT1X, RPL24, PTMA,
BRD2, TASL, NOTCH2NLA, EIF4A3, HSD17B11, CSDE1, AK2, COX6C, DDX5, SUMO4, GPX4, MSMO1, EFR3A, ARHGDIB, VIM, GFI1, TCP1, SLC35B1, LOC729030, ALAS1, SLC25A3, KDM4A, ALDH2, MYB, UFC1,
POM121, TXNIP, ADI1, MED13, PRPF40A, HNRNPA2B1, NDUFC1, PPIA, MT2A, NXT2, DDX21, MKNK2, LBR, PRTN3, VDAC2, GAPDH, PLAC8, SNX2, ATP5PB, S100A10, CTSZ, RBM15, RPLP2, BZW1P2, HSPA8,
RNPEP, H2BC12, PRR13, RBM39, ALDOA, GCLM, NUCB2, ARID4B, COX6A1, DCP2, SF3B1, VAMP7, KARS1, MTHFD2, RPL19, TST, H3P6, SON, OAZ1, RPL30, NFYC, H3P16, HERC2P2, NRDC, H3-3B,
ATP6V1G1, RPLP0, BCAS2, ANP32E, GHITM, MCM6, EIF4G2, TRIM69, SOD1, FAM111A, AZIN1, ERGIC2, FDFT1, IRF8, CFL1, WASHC2C, YTHDF3, PDCD6IP, SERINC1, RAP1A, UBE4A, YBX1, CLTA, ARPC2, TMED5,
LAMP2, TNKS2, LCP1, EIF4A2, CCT6A, DHRS9, NPC2, NUCKS1, PPT1, SARAF, PRDX1, SCD, OSTF1, CLTC, APLP2, RPLP1, LOC643576, ZMPSTE24, CAPZA1, FTL, PNRC2, ATOX1, CYBA, CDKN3, PRPF3,
THBD, TDG, ZNF706, EIF3H, LDHA, PITPNB, TENT5A, MATR3, TPT1, ATP5MF, SNX3, IDI1, RPL11, TMEM123, FDPS, SDCBP, NCOA4, RPL23A, PIGG, EIF1, RPL37, VLDLR, COPS2, RHOA, S100A8,
FMR1, STAT3, GLO1, MS4A3, HMGN1, DNAJC7, RPS4Y1, COX4I1, GOLGA8A, DENND10, EIF3D, COQ8A, CCNC, CCR2, WASHC2A, LSM3, H2AC19, EIF5, GOLGA8EP, ARF1, PTBP1, NACC2, NUP43, MYC, EIF3L,
MYO1F, LAMP1, TMEM59, NOP53, GOLGA7, CCNI, NSF, LAPTM5, PARP4, BAZ1A, FTH1, TALDO1, GBE1, ZFR, RALBP1, CNN2, PSMD3, PABPC1, RPS13, TMSB10, IRS2, CANX, TDRD7, CTSG, ACSL3,
ECHS1, BCAP31, GTF2IP1, UPF2, DLD, ELANE

Set: GSK3A KD HUMAN GSE35200 SAMPLE 209
